Cell-essential genes from a targeted transcription factor screen in THP-1
Homo sapiens, BioGRID ORCS

this is not a genome-wide screen; the authors screened a targeted kinase domain library in AML versus non-AML cells

Cells: THP-1 (Monocytic Leukemia Cell Line)
Setup: Timecourse, 12 Doublings
Phenotype: cell proliferation
Library: Human Kinase Domain-Focused CRISPR Knockout Library (CRISPRn, knockout, Cas9)
Format: Pool, negative selection
Genes scored: 479
Analysis: Log2 Fold Change (L2FC)
Hit criterion: Score.1 (CRISPR Score (CS)) < -1.5
Study: Tarumoto Y (2018), PMID 29526696

Hits (34):
- CHEK1 (checkpoint kinase 1): CRISPR Score (CS) -8.14
- ATR (ATR checkpoint kinase): CRISPR Score (CS) -8.02
- CDK6 (cyclin dependent kinase 6): CRISPR Score (CS) -7.4
- CDK7 (cyclin dependent kinase 7): CRISPR Score (CS) -7.15
- AURKB (aurora kinase B): CRISPR Score (CS) -6.95
- WNK1 (WNK lysine deficient protein kinase 1): CRISPR Score (CS) -6.88
- CDK1 (cyclin dependent kinase 1): CRISPR Score (CS) -6.48
- PRP4K (pre-mRNA processing factor kinase PRP4K): CRISPR Score (CS) -6.08
- AURKA (aurora kinase A): CRISPR Score (CS) -5.6
- STK11 (serine/threonine kinase 11): CRISPR Score (CS) -5.53
- PLK1 (polo like kinase 1): CRISPR Score (CS) -5.49
- TTK (TTK protein kinase): CRISPR Score (CS) -5.36
- RAF1 (Raf-1 proto-oncogene, serine/threonine kinase): CRISPR Score (CS) -5.28
- RIOK1 (RIO kinase 1): CRISPR Score (CS) -5.22
- CDC7 (cell division cycle 7): CRISPR Score (CS) -5.22
- CDK11B (cyclin dependent kinase 11B): CRISPR Score (CS) -5.17
- BUB1 (BUB1 mitotic checkpoint serine/threonine kinase): CRISPR Score (CS) -4.38
- MTOR (mechanistic target of rapamycin kinase): CRISPR Score (CS) -4.36
- CDK9 (cyclin dependent kinase 9): CRISPR Score (CS) -4.04
- TRRAP (transformation/transcription domain associated protein): CRISPR Score (CS) -3.96
- BUB1B (BUB1 mitotic checkpoint serine/threonine kinase B): CRISPR Score (CS) -3.89
- WEE1 (WEE1 G2 checkpoint kinase): CRISPR Score (CS) -3.28
- PKMYT1 (protein kinase, membrane associated tyrosine/threonine 1): CRISPR Score (CS) -3.16
- GAK (cyclin G associated kinase): CRISPR Score (CS) -3.06
- DYRK1A (dual specificity tyrosine phosphorylation regulated kinase 1A): CRISPR Score (CS) -2.45
- HASPIN (histone H3 associated protein kinase): CRISPR Score (CS) -2.39
- RIOK2 (RIO kinase 2): CRISPR Score (CS) -2.3
- TRPM7 (transient receptor potential cation channel subfamily M member 7): CRISPR Score (CS) -2.06
- CDK11A (cyclin dependent kinase 11A): CRISPR Score (CS) -1.95
- PLK4 (polo like kinase 4): CRISPR Score (CS) -1.78
- NRBP1 (nuclear receptor binding protein 1): CRISPR Score (CS) -1.72
- CDK3 (cyclin dependent kinase 3): CRISPR Score (CS) -1.67
- CDK2 (cyclin dependent kinase 2): CRISPR Score (CS) -1.67
- SMG1 (SMG1 nonsense mediated mRNA decay associated PI3K related kinase): CRISPR Score (CS) -1.51
